Organism: Homo sapiens
Source: ChEA3 benchmark signatures
Content: genes that go up after a single transcription factor is knocked out, knocked down or overexpressed (GEO study)

Genes (349):
AARS1, ABL2, ACIN1, ACO2, ADAMTS1, ADRM1, AGR2, AHNAK, AHNAK2, AHSA1, AKAP17A, ALDOA, AMIGO2, ANKLE2, ANXA1, ANXA5, AP1B1, APLP2, ARCN1, ARF1, ARF4, ARFGAP3, ARPC3, ARRDC3, ARRDC4,
ATF4, ATP2A2, ATP5F1B, BAG3, BAZ2A, BCAP31, BIRC3, BRD2, C3, CALU, CANX, CAP1, CAVIN1, CCDC47, CCN1, CCN2, CCNI, CCT2, CCT3, CCT6A, CCT8, CD63, CD68, CDK12, CDKN1A,
CDV3, CLTC, COL6A1, COPA, CORO1C, COX6A1, CS, CTNNA1, CTSA, CTSD, CXCL5, CYB5R3, DAD1, DDB1, DDIT3, DDX17, DDX21, DDX23, DDX3X, DDX52, DHRS9, DKK1, DNAJA1, DNAJA4, DNAJB1,
DNAJB2, DNAJB6, DNTTIP2, DST, DUSP6, DYNC1H1, EEF1A1, EEF1G, EEF2, EHD1, EIF1, EIF2B2, EIF3B, EIF3D, EIF3I, EIF3L, EIF4A1, EIF4B, EIF4G1, EIF4G2, EIF5, EIF6, ELF3, ENO1, EP300,
EREG, ERP29, ERRFI1, ETS1, EWSR1, FKBP10, FLNA, FTH1, FTL, FTSJ3, G6PD, GADD45A, GARS1, GBF1, GCN1, GNS, GOLGA3, GOLGB1, GPX2, GRN, GTPBP4, HDLBP, HERPUD1, HKDC1, HLA-A,
HM13, HMGA1, HMOX1, HSP90AA1, HSP90AB1, HSP90B1, HSPA1A, HSPA1B, HSPA5, HSPA6, HSPA8, HSPA9, HSPB1, HSPD1, HSPH1, HUWE1, HYOU1, IGFBP5, IL6ST, IRAK1, ITGA2, ITGB1, KDM2A, KLF6, KLHL21,
KLK6, KMT2D, KPNA4, KRT18, KRT23, KRT8, KRT80, KRT81, KTN1, LAMA4, LAMB3, LAMC2, LAMP1, LIMA1, LRP10, LRRC59, MACF1, MAP1LC3B, MARS1, MED13, MED15, MFN2, MMP14, MRFAP1, MRPS15,
MSN, MT-ATP6, MT-CO3, MT-ND1, MT-ND2, MT-ND4, MT-ND4L, MT-ND6, MT2A, MTRNR2L8, MYC, MYH9, MYL6, NABP1, NACA, NFE2L1, NFKB2, NFKBIA, NFKBIZ, NGRN, NME2, NOC2L, NPC1, NQO1, NUDT4,
NXF1, OAZ1, OS9, OSGIN1, P4HA2, P4HB, PABPC4, PAPOLA, PCBP2, PDCD11, PDIA6, PEG10, PES1, PFDN5, PHB1, PIM3, PITRM1, PKM, PLEC, PLEKHB2, PLXNB2, POLR2A, PPIF, PPP1R10, PPP1R15A,
PPT1, PPY, PRDX1, PRELID1, PRPF6, PSEN1, PSMA5, PSMB2, PSMC1, PSMC4, PSMD2, PSMD3, PSME4, PTGES3, PTP4A1, PTP4A2, PTPRF, RAN, RANBP2, RANGAP1, RBCK1, RNF10, RNF40, RPL28, RPL3,
RPL5, RPL6, RPL9P8, RPLP0, RPN1, RPN2, RPS19BP1, RPS26, RPS4Y1, RPS5, RPSA, RRBP1, RRP12, RSRC2, SAR1A, SARS2, SBF1, SEC31A, SEC61A1, SERINC1, SERP1, SERPINA1, SERPINH1, SF3A1, SF3B2,
SFPQ, SKP1, SLC1A5, SLC25A21, SLC25A3, SLC25A6, SLC2A1, SLC39A7, SLC3A2, SLC4A2, SLC7A11, SLC7A5, SMG5, SNAPC1, SOD1, SON, SPTAN1, SPTBN1, SQSTM1, SRPRA, SRXN1, SSR3, ST13, STIP1, SUPT5H,
SUPT6H, SURF4, SYNRG, TCP1, TES, TFPI2, TFRC, TIMP1, TLN1, TMBIM1, TMBIM6, TMCO1, TMED2, TMEM87A, TMX2, TNC, TNFAIP3, TNFRSF10B, TOMM34, TPD52L2, TPM3, TRIB3, TRIM28, TRIP12, TXNIP,
TXNRD1, UBA1, UBC, UBE2D3, UBE2L3, UBR4, UFD1, UGDH, URB1, VCP, VDAC1, VIM, WASHC2A, WDR1, XBP1P1, XPO1, XPOT, XRCC6, YARS1, YBX1, YKT6, YME1L1, YY1, ZYX

Experiment: ZEB1 OE CFPAC1 HUMAN GSE64558 RNASEQ UP
